# Genes Changed In Microglial Cells Of zQ175DN Vs WT PMID32681824

Organism: Mus musculus
Source: Enrichr library HDSigDB Mouse 2021
Set type: gene signatures collected for Huntington's disease research
Resource: https://www.hdinhd.org/

Genes (66):
Nkain2, Opcml, Plp1, Cdh18, Nrxn3, Ank2, Slc8a1, Penk, Epb41l2, Tenm2, Ikzf1, Fgf14, Cdh8, Lrrtm4, Lair1, Cntnap2, Lrrc4c, Tgfbr1, Ank3, Negr1, Dip2b, Dlg2, Lrp1b, Robo2, Phactr1,
Ptprd, Serinc3, Csmd1, Mertk, Adgrb3, Nrg3, Cst3, Gria1, Grid2, Hexb, Nlgn1, Lrrc7, Cadm2, Grm7, Ctnnd2, Tmcc3, Rbfox1, Lrfn5, Kcnip4, Rora, Plxdc2, Ttr, Lsamp, Mdga2, Kcnd2,
Ccnd3, Ntm, Nrg1, Il1rapl1, P3h2, Robo1, Fgf12, Syt1, Dcc, Sgcz, Pcdh9, Zeb2, Ctnna2, Nrxn1, Arhgap45, Magi2

Study: PMID:32681824
